# CPC015 A549 24H-prothionamide-10.0

Organism: Homo sapiens
Source: Enrichr library LINCS L1000 Chem Pert
Set type: genes differentially expressed after treatment with a drug or compound
Resource: https://clue.io/

Up-regulated or higher (55):
AKR1C1 AOX1 AP1M2 APOE ARL4A ASB4 ATRX BCL6 CAMK2G CASC3 CASP10 CCDC177 CD84 CEP57 CEP83 CNNM3 CRY2 CYP2J2 DAG1 DDB2 DDIT4 DGCR6L DPY19L4 DUSP7 EEF1G
ELAVL2 ENC1 EPRS1 ERAP1 FPGS GAA GDF10 GNL3L HADHA HLF HPCAL1 HRC HRH3 IFT122 ITIH4 JAG1 MOG NR1H2 NTRK2 OPLAH P2RY13 P4HTM PSMB10 SNTB2 STXBP1
TCERG1 TIPARP TP53 UBQLN2 ZNF287

Down-regulated or lower (51):
ABCC6, ADGRL4, ASAP2, ASCC3, ATXN2L, BCL7C, BTF3P11, BZW1, C2CD2L, CCND2, CEND1, CEP76, CPD, CYBB, DAXX, DBH, DBI, DCAF11, DTL, DYNC1LI2, EI24, EPM2A, EXT1, FAM131B, FKBP14,
FRZB, GPD2, HK1, HUS1, IGHM, IL22RA1, IL27RA, KLHL35, LDAH, LDLRAP1, MIIP, NEU2, NR0B1, NR0B2, NRP1, OAZ2, ODR4, P4HA2, PIK3R3, PLCE1, PSMD10, PTPN22, PTPRC, REEP4, UTP25,
XK
